GSE239844 6 V 5 CRIZOTINIB HUMAN
Homo sapiens, Enrichr library RummaGEO DrugPerturbations 2025

Study: GSE239844
Set type: genes differentially expressed after treatment with a drug or compound
Resource: https://rummageo.com/

Up-regulated or higher (413):
ARFGAP1, NR2F1, ERVMER34-1, ZNF436, BMPR2, PTPN18, RNF114, ZER1, WASHC3, HELB, UTP3, ATP6V1G1, ARHGEF9, SLC10A7, ATP6AP1, RPAP2, EHMT1, IRX3, FLACC1, PZP, POPDC3, TEK, TBC1D13, CSRP3, LUZP1,
ANKRD1, DMRTA1, RHOBTB3, TSPYL4, DHDDS, COCH, SSBP3, LAMC1, BBX, TRIM16, RAPGEF1, KIFAP3, KLHL4, PRR32, BCL9, PCYOX1L, NUP214, GATA6, PIGT, CCDC80, PRKAB2, STXBP2, HSPG2, PPIC, CDK11A,
VPS72, SHROOM3, LMNA, CLU, TWIST2, POLR2J3, ABL1, UBN1, CCDC9B, ZBTB47, CLTA, HMGN5, PTPRJ, CUL4B, UNC5C, PKP2, SSR4, NOTCH2NLC, TCHHL1, NKTR, FHDC1, SRGAP2B, UBL4A, ALDH4A1, MICOS10,
FAN1, PXK, FAM193B, MRPL24, AXL, PGM2, SLC25A30, IDUA, URM1, GTF3C4, CCDC160, ACOT8, CNTN3, FBXW10B, GOLGA8B, TPBG, ZXDA, IKBKG, PRRC2B, TMCO1, SEC22B, BMP6, GAS1, ZSWIM4, TP53BP1,
RIOK2, SIRPA, DNAJC24, CDYL2, RPL9, GPR107, NAV3, P3H1, NDST3, FRYL, H2AC7, SBNO2, SMIM14, MECOM, ABITRAM, PTPRA, NBPF14, CRAMP1, CNRIP1, BRD2, GON4L, IFIT3, PPIE, TUBGCP6, COLQ,
MECP2, MRFAP1L1, RNASE3, KHDC4, MAP9, RPL15, UHMK1, UCK1, PABIR1, GOLGA8R, PRCC, RGPD1, MRPS14, NISCH, FMR1, LDOC1, BLZF1, CHKB, GFOD1, GPATCH2, EDC3, ATF6, SEC31A, EHBP1, FAM3A,
ADTRP, PRRG1, PTPRK, LENG8, RNASEH2A, KIAA0232, BLCAP, SLC25A38, PPP6R2, SSR2, RAP2C, SLITRK2, PXDN, TENT5A, NLRP1, NFIA, SLC22A4, H3-7, TREX1, BTBD19, DPH3, DOLPP1, CCDC181, HTATSF1, UBA3,
ALDH1A3, NBPF19, GAL3ST3, SYCP2L, FOXP1, ANKRD17, BTN2A1, ARPC5, ARPC4-TTLL3, ZNF75D, PLEKHF1, RASAL2, H2BC4, PEF1, ZNF280B, COL4A5, FLRT2, BCOR, FKBP15, DDX60, FGR, GABRE, SIRT6, C9orf78, SEC14L1,
DNASE1L1, FTO, MARCKS, YOD1, CYB561D1, NME6, COX7A2, POGZ, EEF1A2, RNF113A, IER2, SLC75A1, UBE2Q1, NKRF, UNC45A, CRIP2, SOCS5, RBMX2, SPACA6, TLE1, VAMP4, SMARCA2, RBM24, PRDX5, INTS4,
UFC1, BCAR3, PSMD5, DTD1, AP3B1, NDUFV3, DEMA1, PTPMT1, CIART, STK26, PCDH7, H4C15, SMIM43, SIX2, KLHL2, ZNF112, MOSPD1, MANBA, ROBO1, GAK, CHD9, SLC38A7, KMT5B, SYNM, DR1,
IER5L, ZBED5, HMOX1, IP6K2, BRK1, PPP1R11, EMC7, SHROOM4, ALAD, SPIN3, ZFHX4, H2BC21, HERC5, GLMP, THADA, ZNF75A, CTRB1, LPCAT2, IDH3G, RAB13, PPOX, GBP1, SMPD1, INPP4B, RBSN,
PRKCSH, MAGED1, CUTA, ERMN, MGA, INTU, MEIS2, MYT1, CRTC2, UBXN6, OCRL, SETD5, NAP1L3, CAND1, USP20, MPZL1, UPF3B, ZNF687, ANKRD44, TSC1, STOML1, TRIM32, RUNX2, OSR2, KERA,
ZEB2, ZNF510, ARSA, ANTXR1, SLC25A44, TWIST1, HSPA1A, TIPRL, OTUD7B, SPOUT1, ZNF213, ASB6, RRAD, FUBP3, RIC1, KLHL20, CRACDL, KPNA6, GBGT1, MRFAP1, PI4KB, PYGO2, ZNF608, ZBTB40, VPS39,
RAB35, AKAP8L, RAG1, AP4B1, CDC42SE1, RNF111, CYB5R1, RCBTB2, RNF123, MTAP, SHISAL1, ATF7-NPFF, CAPZB, NCDN, VASN, UBR2, TANK, SNRPN, PPP1R15B, ABI2, SLMAP, IGFBP7, BASP1, PRKD2, B4GALT3,
HDGF, TCEANC2, NDUFS2, NLGN2, ZMIZ1, CCR1, XIAP, ATP10D, MRPL9, RCAN1, ADAM10, ACTN2, COPA, LRIF1, ZNF827, OPHN1, NCSTN, RSAD2, FAM25G, TAF12, SLC26A2, PSKH1, SLC37A1, EAF1, ELOVL4,
ALDH9A1, UBQLN4, PSMD4, TFAP2A, CADPS, DAPP1, YY1AP1, AMMECR1, CAMK2N1, ULK4, OR52E4, IGSF23, PHACTR4, EDIL3, RGMB, UBQLN2, EDF1, PLEKHA5, C4orf33, TNFAIP8L2-SCNM1, CAPZA1, PRSS21, TTC23, SLX4IP, IER3,
AHDC1, DYNLT3, SH3BP5L, FBXW5, TAF11, EYA3, KANK2, TET2, CSAG3, TBX3, ZNFX1, ADAM21, WNT5B

Down-regulated or lower (985):
AACS ABCA4 ABCA8 ABHD17C ACAA2 ACAD8 ACE ACO1 ACP5 ACSF3 ACSL3 ACSL5 ACSS3 ACVR1B ACY1 ADCK2 ADCY1 ADGRB2 ADGRD1 ADGRG2 ADGRL3 ADORA2B AGMAT AGPAT2 AK1
AKAP5 AKT1 ALPK3 AMACR AMT AMZ2 ANAPC5 ANKH ANKIB1 ANKRD13B ANKRD34A ANKRD40 ANKRD65 ANO5 ANTXRL AOC1 AP2A2 AP2B1 AP4S1 APEH APEX1 APOBEC3B ARC AREG ARF6
ARHGAP20 ARHGAP42 ARHGEF1 ARHGEF25 ARHGEF7 ARL6IP4 ARMC10 ARNT2 ARSL ARTN ARVCF ASCC3 ASPH ASPHD1 ASPNAT ATAD1 ATOH8 ATP11A ATP13A4 ATP6V0A2 ATP7B ATP9B ATXN7L3 AVL9 AVPR1B
AXIN1 B4GALNT3 BAIAP2L1 BAIAP2L2 BAIAP3 BCAP29 BCL11B BCL2 BCL2L2 BCL7A BCL7B BEX3 BIN3 BLTP2 BMERB1 BNIP3L BRD9 BRINP3 BRIX1 BRME1 BRPF3 BTAF1 BTC BTG2 BUB3
BZW1 C12orf43 C17orf75 C1GALT1 C3orf80 C9orf152 CA13 CACNG4 CADM3 CALD1 CALU CAMK2N2 CAND2 CAPZA2 CASC3 CASD1 CASKIN1 CBARP CCDC117 CCDC127 CCDC3 CCDC43 CCDC47 CCDC68 CCDC71L
CCDC8 CCDC85A CCDC88C CCM2 CCND2 CCP110 CCT5 CCZ1B CD302 CD81 CD99 CDC123 CDC42EP5 CDC50B CDCA7L CDH24 CDK2AP1 CDK5R1 CDKN3 CDR2L CEACAM1 CEACAM6 CELF4 CEP72 CES1
CFAP46 CFAP92 CGRRF1 CHAMP1 CHCHD2 CHDH CHMP4B CHMP7 CHST6 CHURC1-FNTB CIB2 CIBAR1 CLDN1 CLEC11A CLEC12A CLMB CLPTM1L CMBL CNIH1 CNKSR3 CNTN6 COA1 COASY COG5 COL14A1
COL1A1 COL1A2 COL28A1 COPRS COQ5 COX11 COX6A1 CPEB1 CPLANE1 CR2 CRCP CRLF3 CRLS1 CSF2RA CSNK2A3 CSPG5 CTDNEP1 CTHRC1 CTSC CX3CL1 CXCL14 CYB5A CYB5R3 CYFIP2 CYP11A1
CYP24A1 CYP27A1 CYP7B1 CYSTM1 CYTH3 DAD1 DBF4 DBNDD1 DDHD1 DDX52 DENND5A DEPTOR DEUP1 DHRS13 DHRS4L2 DHRS7 DHRSX DHX8 DIABLO DLG5 DLGAP5 DLL4 DLX4 DMAC2L DMTN
DNAAF2 DNAAF5 DNAH3 DNAJA4 DNAJB1 DNAJC12 DNAJC21 DNAJC22 DNAJC3 DNPEP DNTTIP1 DOCK9 DOK4 DPY19L1 DPY19L2 DRC11 DROSHA DSCAML1 DSG2 DTD2 DUOX2 DUS4L DUSP3 DUSP6 DUSP7
E2F5 EAPP ECHDC3 ECT2 EDA2R EDEM1 EFR3B EFS EGFR EIF1 EIF1AY EIF2AK1 EIF2B1 EIF4H ELOC ELOVL7 ELP3 EMB EPB41L5 EPHA10 EPHA7 EPHX3 EPPK1 ERAL1 ERBB2
EREG ERFE ERO1A ESAM ESYT2 ESYT3 ETV4 EXOC3 F8A2 F8A3 FADS2 FAHD2B FAM120AOS FAM133A FAM149A FAM174A FAM174B FAM177A1 FAM184A FAM220A FAM221A FAM241B FAM3B FAM89A FARP1
FASTKD3 FBLIM1 FBXL20 FBXO33 FBXO34 FBXO4 FBXW4 FCGRT FERMT2 FGFBP1 FGFR4 FIGNL2 FILIP1L FITM2 FKBP10 FKBP3 FLOT2 FMNL2 FN3K FNDC4 FNDC5 FOXA2 FOXA3 FOXJ1 FOXK1
FOXK2 FOXRED2 FSTL4 FUCA2 FZD1 FZD4 FZD9 G2E3 GALNT1 GALNT10 GALNT11 GAREM2 GATAD1 GCG GCH1 GCLC GCNT4 GDAP1 GDF15 GET4 GFPT1 GHITM GIT1 GJA1 GJB5
GLB1L2 GLOD4 GLRB GLS2 GLYATL1B GMFB GNA12 GNAL GNB4 GNPNAT1 GOLGA3 GOLPH3 GOLT1A GOSR1 GPAM GPC4 GPD1L GPD2 GPR160 GPR20 GPR37 GPX3 GRAP2 GRK5 GSTT1
GTF2IRD1 GTF3A GUCD1 H2AZ2 H3-3B HACD3 HACD4 HEATR5A HERPUD2 HES6 HHATL HIBADH HIF1A HIP1 HIPK3 HLTF HMGB1 HNRNPC HOOK1 HOXC4 HS6ST2 HSD17B12 HSD17B6 HSD3B7 HSPA4L
HTR3A IARS2 ICAM2 ICE1 IDE IFT56 IGFBP1 IGFBP2 IGFBPL1 IGFL1 IKBIP IKZF3 IMPA1 IMPDH1 INPP5D INTS2 IRX2 ITGA2 ITGA2B ITGA9 ITPKA JCAD JDP2 JKAMP JOSD2
JPH1 KAT2A KCNB1 KCNH2 KCNIP3 KCNJ8 KCNK17 KCNK5 KCNQ3 KCNQ4 KCTD12 KDELR3 KDM2B KDM5D KDR KHDRBS3 KHK KIAA0753 KIAA0930 KIFC2 KISS1R KLHDC7A KLHL12 KLHL32 KLHL7
KLRG2 KRT20 KRT3 KRTCAP3 KTN1 L2HGDH LAPTM4B LARGE2 LDHB LDHD LGI2 LIPE LMAN1 LMBR1 LMBRD2 LONRF1 LONRF2 LONRF3 LPCAT1 LPIN2 LRATD2 LRFN4 LRIG1 LRRC3 LRRC45
LRRCC1 LSM12 LTBP3 LTBP4 LTK LY75-CD302 LYNX1 LYNX1-SLURP2 LYPLA1 LYSET MAD1L1 MAG MAGEB6 MANEAL MAP1S MAP2K4 MAP4K5 MAP6 MAPK1 MAPK12 MAPK1IP1L MAPT MARCHF2 MARCHF6 MARCKSL1
MAX MBD4 MBIP MBOAT2 MCCC2 MCF2L MCTP2 MDH2 MDM2 MED10 MED30 MED31 MEGF6 MELTF MEST METAP1 METTL17 METTL3 MGAT5 MGLL MICAL2 MICU2 MIEN1 MINDY4 MLEC
MLLT6 MMP28 MMS19 MNAT1 MOGAT2 MORC4 MPC1 MREG MRPL36 MRPL4 MRPL52 MRPS30 MRPS35 MRPS7 MSL1 MSLN MTDH MTFR1 MTHFD1 MTMR12 MTRFR MTRR MTSS1 MVB12B MYH10
MYO10 MYO1G MZT1 NADK2 NAGS NAMPT NAPSA NBPF1 NBPF4 NCAPG NCOR2 NDNF NDP NDUFA2 NDUFS6 NDUFV2 NECTIN1 NEDD8 NEMP2 NF1 NFYB NGDN NHLRC1 NIN NIPAL4
NIPSNAP2 NLRP12 NLRP2 NNT NOC4L NPM3 NPNT NRK NRP2 NSUN2 NSUN7 NT5C3B NUAK2 NUBPL NUDT19 NUP155 NUP50 NUP58 OGFOD3 OLFM1 OLFM2 OPLAH ORAI1 ORMDL3 OSMR
OSR1 OTULINL OXCT1 P3H4 PACSIN3 PAG1 PAIP1 PALM PAPSS2 PARD3 PARD3B PARP2 PAX2 PCBD1 PCCA PCCB PCDHB16 PCDHB3 PCGF2 PCNX4 PCOLCE PCP4L1 PCSK6 PDCD6 PDE6B
PDE9A PELI3 PGAM5 PGAP3 PGAP4 PGAP6 PGGHG PHB1 PHC1 PHETA2 PHF12 PHF2 PHF21B PIKFYVE PINLYP PIP4K2B PIP4P1 PITPNM3 PITRM1 PKN1 PLD6 PLEKHO1 PLLP PLPBP PLTP
PLXND1 PM20D2 PMM2 PMS2 PNMA2 PNMA3 PNMA8A PODXL PODXL2 POF1B POLDIP2 POLR2C POLR2F POLR2J POM121C PON2 PON3 POT1 PPP1R14C PPP1R1B PPP1R36 PPP2R3C PPP2R5C PPP2R5E PPP5C
PPY PRDM16 PRDX3 PRKCH PRKD3 PRMT5 PRODH PRORP PRR36 PRR5 PRTFDC1 PRXL2A PSMA6 PSMC6 PSMD10 PSMD3 PSMD9 PSMG2 PTCD3 PTK2 PTPMT1 PTPRE PTPRN2 PUS1 PYCR1
PYGL PYGO1 QNG1 QPRT R3HDM4 RAB12 RAB15 RAB2B RAB34 RAB42 RAB5C RAD21 RAD51C RAD51D RAI14 RALGAPA1 RASL10B RASSF3 RBPMS2 RCC1L RCOR2 REEP6 RETREG1 RFFL RFK
RGN RGS17 RHNO1 RHOBTB2 RHOT1 RHOU RICTOR RINT1 RNASE1 RNASEH2B RND2 RNF130 RNF135 RNF138 RNF157 RNF19A RPL19 RPL23 RPL23A RPL27 RPL30 RPL36AL RPL37 RPS29 RPS4Y1
RPS6KB1 RPSA2 RRAD RRAGD RRM2B RTRAF RUNDC1 SACK1H SALL2 SAV1 SBK1 SBNO1 SCARB1 SCFD1 SCRIB SCRN1 SDC1 SDHA SDR16C5 SEC23A SEL1L SEL1L3 SEM1 SEMA4F SEPTIN3
SEPTIN5 SERP2 SETD3 SFT2D1 SFTA2 SFTPD SGCE SGK3 SGPP1 SHE SHF SHROOM2 SIM2 SLAIN1 SLC12A7 SLC17A9 SLC22A17 SLC22A31 SLC25A19 SLC25A39 SLC29A4 SLC2A10 SLC36A4 SLC39A4 SLC39A8
SLC41A2 SLC43A1 SLC43A3 SLC45A3 SLC46A1 SLC52A1 SLC9A3 SLC9D1 SLCO4A1 SLFN13 SLTM SMAD9 SMARCE1 SMIM10 SMN1 SMURF2 SNAPC1 SNF8 SNU13 SNX10 SOCS4 SORBS3 SOWAHC SPAG1 SPAM1
SPIDR SPPL3 SPTBN2 SPTSSA SRCIN1 SRI SRP54 SRSF9 STARD10 STARD3 STAT5B STEAP1 STK17A STK32C STRADB STRN3 STYX SUB1 SUCLA2 SULT1A2 SUPT16H SUZ12 SYCE2 SYDE2 SYK
SYNE1 SYPL1 SYTL2 TACC1 TACC2 TACR1 TADA2A TAPT1 TBC1D3G TBL2 TCEA1 TCEA3 TCF7L2 TDRP TENT4A TEX30 TFAM TGFB1I1 THYN1 TIMM9 TIMP3 TM4SF4 TM7SF3 TMED2 TMEM139
TMEM150C TMEM185B TMEM200B TMEM237 TMEM248 TMEM45B TMEM54 TMEM64 TMEM70 TMEM97 TMLHE TMSB4Y TMT1B TMX1 TNNI3 TNNT1 TNS1 TOGARAM1 TOGARAM2 TOM1L1 TOP1 TOP1MT TP53 TP53I11 TP73
TPD52 TRAPPC4 TRIAP1 TRIM54 TRIM58 TRIM61 TRIP13 TRMT112 TRPC6 TRUB1 TSHZ1 TSPAN12 TSPAN13 TSPAN6 TSPEAR TTC28 TTC31 TTLL12 TUB TUBGCP3 TXN2 TXNDC17 UBE2D4 UCHL1 UGGT2
UNC119B UNC5A USP39 USP44 USP9Y VAPA VDAC3 VEGFB VEPH1 VEZT VKORC1L1 VSTM5 WDR45B WDR70 WDR89 WDR91 WIPF2 WIPI2 WLS WNK1 WNK2 WRN WSB1 XK XRCC4
XRCC6 XRRA1 XTBD1 ZBED3 ZBTB25 ZBTB35 ZDHHC16 ZDHHC21 ZDHHC4 ZDHHC8 ZFY ZGLP1 ZNF100 ZNF219 ZNF256 ZNF414 ZNF502 ZNF506 ZNF511 ZNF528 ZNF555 ZNF570 ZNF622 ZNF655 ZNF680
ZNF682 ZNF696 ZNF706 ZNF727 ZNF736 ZNF850 ZNF853 ZNF888 ZSCAN18 ZSCAN5B
